# CPC015 MCF7 6H-terfenadine-10.0

Organism: Homo sapiens
Source: Enrichr library LINCS L1000 Chem Pert
Set type: genes differentially expressed after treatment with a drug or compound
Resource: https://clue.io/

Up-regulated or higher (17):
NAXD, DHRS12, CACYBP, AMZ2, SPP1, CA12, AMT, C5, ZNF821, POU5F1P4, CBFA2T2, CCR3, C6orf47, KAT6A, FAM131B, CLCN7, CD7

Down-regulated or lower (6):
ACRV1, AGER, EPB41L1, KAT8, NPR2, RAB31
